Gene list: CPC006 MCF7 24H-as605240-10.0
Species: Homo sapiens
Database: Enrichr library LINCS L1000 Chem Pert
Set type: genes differentially expressed after treatment with a drug or compound
Resource: https://clue.io/

Up-regulated or higher (20):
ITPKA, OPRM1, DYNC1LI2, OR10J1, MLLT11, PAK4, TM4SF1, TAFAZZIN, DR1, LARP1, DNAJA2, AOX1, TMT1A, LAMB4, CACNA1I, GMDS, NPAS1, SLC26A1, TG, ARHGEF6

Down-regulated or lower (19):
ABCA5, ABCA6, AICDA, AMACR, AQP9, BET1, BHLHE40, BLCAP, CAPNS1, CLTB, DCAF8, FAM13B, FGA, JADE2, POP4, PRAF2, RB1, SMNDC1, TWF2
